# PRKAG3_KO_GSE4063_389_mouse_Skeletal muscle

Organism: Mus musculus (genes given as human orthologs)
Source: Harmonizome dataset GEO Signatures of Differentially Expressed Genes for Gene Perturbations
Set type: gene perturbation
Association: gene-gene associations by differential expression of gene A following perturbation of gene B
Measurement: gene expression by microarray

Increased expression (238):
ABRACL, ADCY4, ADHFE1, ADIPOQ, ADRB2, AFF1, AGR3, AGTPBP1, ALDH4A1, AMY2A, ANAPC1, ANKRD10, APOE, ARHGAP20, ASB17, AUH, BCL2, BLTP2, BNIP2, BRD7, BTG2, C1QTNF4, C1S, C3, CACNG7,
CAMK2A, CANX, CAPRIN1, CCDC59, CCDC6, CCDC70, CD74, CD8A, CDH3, CELSR1, CETN3, CGNL1, CHD8, CLCN2, COMMD3-BMI1, COMMD7, CPEB2, CPNE2, CRIP3, CSNK1G2, CYB5R1, CYP27A1, CYP2F1, CYP3A7, DAPK2,
DBT, DDIT4, DDIT4L, DDRGK1, DENND10, DHDDS, DNMT3L, DNPH1, DPYSL4, DUSP10, DUSP14, DYNLL2, DYRK3, EIF3G, ENOX2, EPHA6, EPYC, ERI2, EVI2A, F7, FAM13B, FAM20C, FARP1, FASN, FBXO42,
FCHO1, FGFR1, FOS, FOXJ2, FUT4, GADD45G, GAMT, GCDH, GDAP1, GGH, GLMN, GLRX2, GMEB1, GOLM1, GPC1, GPR155, GSTM1, H3C8, HAP1, HEYL, HLA-DQA1, HLA-DQB1, HLA-DRB5, HNRNPD, HOXD1,
HP, HSPA1L, HSPB3, IFRD1, IGFBP5, IL5RA, ITGB3, IVNS1ABP, KCTD17, KDM2B, KIF13A, KLC2, LGMN, LMOD1, LSP1, MANBA, MAPKAP1, MARCHF5, MAVS, MAX, ME2, MEF2A, METTL25B, MID1IP1, MLEC,
MPL, MRPL13, MRPL16, MTA1, MVP, MYO5B, NAP1L1, NAPG, NCKAP1, NEK4, NEUROD4, NFIC, NICN1, NIPAL2, NMI, NOP58, NPR3, NPVF, NQO2, NTRK3, NUP88, NXT1, P2RY6, PACS2, PAM,
PBXIP1, PCBP2, PDGFRB, PGLS, PINK1, PIP, PJA2, PLA2G12A, PLAGL2, PLCB1, PLRG1, PMP22, POPDC1, POU6F1, PPIC, PPP1R1A, PPRC1, PRKAG2, PRKCH, PTOV1, RAB11FIP5, RAB3A, RAB6B, RASAL3, RASIP1,
RASL11B, RASSF2, RASSF7, RBM3, RCC2, RGS2, RNF185, RPL14, RPL22, RPL4, RPLP2, RPS12, RPS6KA2, SALL3, SCARA3, SCD, SELENOS, SGCG, SIX2, SLC15A4, SLC23A3, SLC4A3, SLC5A6, SMOC2, SMTNL1,
SNRK, SNX10, SPSB4, SREBF1, SRF, SSBP2, ST7, STK11, STX4, SUSD6, SYPL2, TARS2, TBX18, TGFBI, TIMM8B, TLL1, TMCC2, TNNC2, UBE2E1, UBXN8, UCHL1, USP11, USP21, VAPB, VRK2,
WDR45, WNT10B, WNT4, XYLT2, YWHAG, ZBTB17, ZBTB7C, ZC3H18, ZNF112, ZNF410, ZNF423, ZNF703, ZNHIT3

Decreased expression (233):
FBXO32, NOP9, ORC3, ERCC6L2, RREB1, PLPPR4, NTN1, CNN1, TTLL1, SLC16A1, IGHMBP2, TGFBR3, ANGPTL6, CCNB2, PKP1, RETSAT, DCAF12, EGFL7, CA2, PHYH, PAK2, DSC2, TRPV2, STAMBP, PCGF2,
SLCO6A1, SOCS2, TMEM41B, RNF128, NEU2, GCC1, BDH1, GUCY2C, SCGN, DMKN, STK11IP, SFMBT1, MEP1B, TNFRSF12A, CD8B, CLP1, RTTN, DRG1, TMPRSS15, TNNT1, ACADVL, CCDC102A, FEZ1, MRPL1, CADM3,
SOAT1, ARRDC4, NKX3-1, PDE9A, UBXN2B, NUDT7, OR10J5, SMARCA1, TEPSIN, MATN2, NCR1, SLC50A1, ADAMTS4, MYBL1, EPHX2, TMEM140, VIP, LPIN1, TUBB4A, RECK, ACOX3, PPP1R37, EXTL2, IRX6, ENKD1,
NEDD1, ASB11, WNT16, MLLT11, C5AR1, CD2BP2, FDX1, FADS2, OGDH, RCAN2, BMP6, LSM4, AMPD3, PCDHAC1, ASB12, LDHB, PHLDA3, CDC6, CLDN7, TIMP4, MSGN1, TMT1B, APOC4, TSPAN14, FHL1,
UPK2, RAB25, CCT8, CYP1A2, ACRBP, PDE7A, CD36, INCA1, CLGN, ALAS2, PSMD10, HACL1, LACTB2, UNC50, ING1, SNCG, BCL2L15, ABCC9, TLR4, DDX10, LMCD1, SHH, ATP1B1, GOT1, ZNF282,
PDLIM2, DKK3, FBN2, MYL2, SLC15A5, PRKN, DEDD, RASD2, ZFAND3, NEK8, DLD, OAS1, GMFG, EPB41L2, KLHL1, TENT5C, PLXDC2, AGBL3, RALY, RAD18, RDH10, GBE1, RHOT1, MMS22L, SYNE1,
ENPP3, NELFA, RBL1, ZNF444, APOOL, CYP17A1, DFFB, EIF4E, SLC25A13, UBE2W, STK25, INTS12, EPM2AIP1, SCAF8, GADD45A, GPX3, APBB3, UBE4A, FEM1A, KCNE4, MKNK1, SAXO6, ADSS1, ALDH3A2, BRCA2,
TMEM9, RARRES2, ANKRD2, CDKAL1, SLC7A2, SLC40A1, TRIM15, PSEN2, NAMPT, SPTLC2, FBP2, MYH7, CNTNAP4, ABHD2, GBP3, UCK2, ASCL2, VCL, UGP2, PLEKHA1, SLC25A36, PLA2G7, CBX5, TAF7L, FAM117A,
CIBAR1, DHFR, DNAJC27, COQ8A, ANKRD1, MPO, FHOD3, NOS1, TBC1D1, CHMP4C, GLRX, WWP2, CAB39, CDK5RAP1, KLF10, CUBN, ADH1C, VEGFA, ST8SIA1, UBE2T, IBSP, TMEM167A, SLC35A4, ESPN, NMD3,
RAMP1, RAD23B, SUV39H2, HSD17B1, PPP4C, IFI44L, ELOVL3, EIF4ENIF1

Study: GSE4063
Link: http://www.ncbi.nlm.nih.gov/geo/query/acc.cgi?acc=GSE4063
